# Ikzf3 NULL MUTATION mouse GSE12356 sample 599

Organism: Mus musculus
Source: Enrichr library Gene Perturbations from GEO
Set type: genes differentially expressed after knockdown, knockout, mutation or overexpression of the named gene
Resource: http://www.ncbi.nlm.nih.gov/geo/

Up-regulated or higher (255):
1200016E24RIK, Acsl5, Adgre5, Adnp, Adss1, Ahsp, Akap12, Akirin1, Ankrd13a, Anxa1, Apbb1, Apobec3, Arhgef1, Arid1a, Arid3a, Arpc3, Atp13a2, Atp1b1, Atp1b3, Atp2a3, Atp5f1a, Atp5mc3, Atp6ap1, Atp6v0c, Atxn7l3,
B230219D22Rik, B4galt1, Bach2, Blnk, Btg2, C1qbp, Ca2, Camp, Capza2, Casp2, Cbfb, Cbx4, Ccni, Cd19, Cd37, Cd52, Cd72, Cd93, Cdc42ep3, Chil3, Clec16a, Cpne1, Cpsf7, Csde1, Cst3,
Ctsb, Ctse, Ctsg, Cxxc5, Cytip, Ddah2, Dnajc8, Dock2, Dok3, Dpf2, Edem3, Eef1a1, Eef1g, Eef2, Eif2s3x, Eif3f, Elane, Erdr1x, Fam3c, Fbxl20, Fcgr2b, Fes, Fth1, Fzd9, Gclc,
Glcci1, Gm10335, Gm16374, GM19558, Gm19980, Gm5805, Gm7334, Gm8225, Gnas, Gpam, Gpr155, Grn, H2-K1, H2-L, H2-M3, H2-Q6, H2-Q7, H2-T23, Hba-a1, Hbb-b1, Hectd1, Hmga1b, Hnrnpul1, Hsd17b11, Ifi47,
Igll1, Il7r, Impdh1, Inpp5d, Inpp5k, Iqgap1, Irag2, Iscu, Itm2b, Itm2c, Itpkb, Jchain, Kansl2, Kdm3b, Kmt2a, Lamp1, Laptm4a, Laptm5, Lcn2, Lgals1, Lgr5, Lmo2, Lmo4, LOC100503721, Lrp10,
Lsp1, Ltf, Lyl1, Lyn, Lyz2, Man2c1, Mapk1, Morf4l1, Morf4l1-ps1, Mpo, Mrpl37, Msra, Psap, Mycbp2, Nfkb1, Ngp, Nnt, Nop53, Notch1, Ear2, Nrros, Nup210, Oas2, Oaz1, Pabpc1,
Pafah1b3, Pde2a, Pfn1, Pgls, Pglyrp1, Picalm, Pim2, Pip5k1c, Plac8, Plcg2, Pld4, Polm, Ppp1r18, Ppt1, Prep, Prmt1, Prtn3, Psme4, Ptma, Ptpn6, Rack1, Ramp1, Rb1, Rcsd1, Rhoq,
Rilpl2, Ripor2, Rnf111, Rpl15, Rpl17-ps9, Rpl23, Rpl27a, Rpl28, Rpl38, Rpl6, Rpl7a, Rps16-ps2, Rps18-ps6, Rps23, Rps3, Rps3a1, Rps6-ps4, Rsph9, Ruvbl2, S100a8, S100a9, Sbk1, Scap, Selenop, Selenow,
Selplg, Serpinf1, Sf3a2, Sh2d3c, Sipa1l2, Sit1, Skil, Slamf9, Slc12a6, Slc25a3, Slc66a3, Srp14, Srrm2, Srsf4, Srsf5, St6gal1, Stambpl1, Stk10, Supt16, Syvn1, Tcl1b3, Tfg, Tgfb1, Tifa, Tma7,
Tmbim6, Tmem229b, Tmprss3, Tnfrsf13b, Tnfrsf19, Tnks2, Tpd52, Tpt1, Tram1, Trib2, Trim11, Trim25, Tspan14, U2af1, Ubb-ps, Ube2a, Uba52, Ucp2, Unc93b1, Uqcrb, Vpreb1a, Vpreb1b, Vpreb3, Vps26a, Wasf2,
Wdr81, Xist, Ypel3, Ywhaz, Zranb2

Down-regulated or lower (345):
1200015M12Rik, 2700079J08Rik, 3930401B19Rik, Ablim1, Acp5, Actb, Actg1, Ahsa1, Akna, Akr1a1, Aldoa, Ap2s1, Arhgap45, Arhgdib, Arhgef18, Arpc1b, Arpc5l, Asf1a, Atf1, Atp5f1b, Atp5f1e, Atp5mc2, Atp5me, Atp5mf, Atp5pb,
Atp5pd, Atp6v1f, AU020206, B2m, Banp, BC094435, Blk, Bloc1s1, Blvrb, Brk1, Btg1, Bud31, Capg, Ccm2, Cct5, Cd2, Cd74, Cd79a, Cdk2ap2, Cdk9, Cdkn2d, Cenpa, Cfl1, Chchd2, Chmp2a,
Chordc1, Chtf8, Cks1b, Cks2, Clk3, Cmip, Cnn2, Cops9, Coq7, Coro1a, Cotl1, Cox4i1, Cox6b1, Cox6c, Cox7a2, Crip1, Crlf3, Csk, Csnk1g2, Csnk2b, Ctbp1, Ctsa, Cyfip2, Cyp4f18, D17H6S56E-5,
Ddb1, Dgkz, Dhx40, Dmac1, Dnaja1, Dnajc7, Dtx1, Dusp2, Dusp6, Dynll1, Dynlrb1, Dynlt1a, E430024C06RIK, Ebf1, Eef1b2, Eif1, Eif3d, Eif3g, Eif3k, Eif4a1, Eif4h, Elob, Elof1, Emc3, Emid1,
Endou, Erh, Ero1a, Erp29, Esd, Ets1, Evl, Ezh2, Fam117a, Fcrla, Fos, Gdi2, Gga2, Gm10268, Gm10269, Gm11847, Gm12191, Gm12481, Gm16409, Gm20559, Gm2a, Gm3150, Gm3579, Gm4076, Gm5526,
Gm6402, Gm6788, Gmfg, Gnai2, Gramd1a, Grk2, Gstp1, Gucd1, H1f2, H2-Oa, H2ac23, H2ac25, H2ax, H2az1, H2az2, H2bc13, H3c14, H3f3b, H3f5, H4c3, Hadha, Hexb, Hint1, Hip1r, Hlx,
Hmgb2, Hmgn1, Hmgn2-ps1, Hnrnpa2b1, Hnrnpa3, Hnrnpm, Hsp90aa1, Hsp90ab1, Hsp90b1, Hspa2, Hspa8, Hsph1, Icam2, Ifi209, Ifi30, Ighm, Igkv8-30, Iglv1, Il2rg, Irf8, Itpr3, Ivns1abp, Jun, Klf2, Limd2,
LOC100504949, LOC433053, LOC630855, Lsm3, Ltb, Lxn, Map4k1, Mdh2, Mettl23, Mgst1, Mif, Mki67, Mknk2, Mndal, Mpc2, Mrpl43, Ms4a1, Msn, Mtch1, Myl12a, Myl4, Myl6, Myo1g, Naca, Ndufa11,
Ndufa2, Ndufa3, Ndufa6, Ndufb5, Ndufb6, Ndufb7, Ndufb8, Ndufs3, Ndufs8, Ndufv2, Nfkbia, Ngdn, Nme2, Npc2, Cnp, Tec, Oat, Pdcd4, Pdcd5, Pde4b, Pdia3, Phgdh, Pim1, Pitpnm1, Pkig,
Pomp, Ppia, Ppib, Ppp1ca, Ppp1cc, Pqbp1, Prdx1, Prelid1, Prkcb, Cap1, Psmb10, Psmb3, Ptp4a3, Rab5c, Rag1, Rai1, Raly, Rasa3, Rassf5, Reln, Rere, Rgs10, Rgs2, Rhob, Rhoh,
Zfp36, Rnh1, Rpia, Rpl12, Rpl13, Rpl13a, Rpl14, Rpl14-ps1, Rpl18, Rpl21, Rpl22, Rpl22l1, Rpl24, Rpl27, Rpl31-ps12, Rpl35, Rpl35a, Rpl36, Rpl36al, Rpl36a, Rpl37rt, Rpl39, Rpl41, Rpl8, Rplp1, Rplp2,
Rps10, Rps15, Rps15a, Rps20, Rps21, Rps24, Rps27a, Rps27rt, Rps4x, Rps5, Rps8, Rps9, Rpsa, Rrm2b, S100a10, S100a11, S1pr4, Sarnp, Sars1, Scand1, Scpep1, Sec11c, Serf2, Sh3bgrl3, Shisa5,
Slc1a5, Slc25a28, Slc25a51, Slc38a2, Slfn2, Slfn8, Smarcd2, Snhg8, Snrpd2, Snrpe, Snrpg, Sox4, Spg21, Srgn, Ssrp1, Ssu72, Stmn1, Sumo1, Sumo2, Syk, Tle5, Tmem223, Tmem259, Tmem71, Tmsb10,
Tnfaip8, Tnfrsf13c, Tomm6, Tpm4, Trim17, Trmt112, Tsc22d3, Tuba1a, Tuba1b, Txnip, Ubc, Ube2s, Ube2v1, Vars1, Vbp1, Vcp, Vdac3, Vim, Xrcc1

Study: GSE12356
